# Oxaliplatin-8 mg/kg in Saline-Rat-Kidney-3d

Organism: Rattus norvegicus
Source: Enrichr library DrugMatrix
Set type: genes differentially expressed in rat or human cells and tissues after a compound
Resource: https://ntp.niehs.nih.gov/drugmatrix/

Up-regulated or higher (303):
Srrm2, Adprs, Rtl8a, Phb2, Etfb, Hao2, Rps17, Uqcrc2, Akr7a3, Cldn3, Atp6v1a, Cyp4a8, Zfand6, Umod, Depp1, Tsc22d4, Wls, Calm2, Gars1, Arl2bp, Hnrnpf, Plekhb2, Mrfap1, Ran, Ctsd,
Park7, Mgat3, Vdac2, Ipmk, Prlr, Srsf5, Itpa, Clk4, Cnn3, Mrpl43, Lrpap1, Ppcs, Isg20l1, Ndufa3, Prdx1, Hspa4, Mtarc2, Ephx2, Pts, C1qbp, Aldh6a1, Zfp638, Rps19, Tpm4, Atp5po,
Fyttd1, Larp4b, Hspb6, Acy1, Dnajc9, Uhrf2, Pacsin2, Ndufs2, Psme3, Ugdh, Uqcrh, Klf9, Chd1l, Lactb2, Adh1c, Adipor2, Galnt2, Snw1, Cd63, Cpeb4, Sult1c2a, Trak1, Clta, Vegfa, Sorbs1,
Immt, Hadhb, Glod5, Tbce, Bud31, Ltap1, Kgd4, Banf1, Tacr1, Xpo1, Anp32e, Rnps1, Pdia3, Plpp3, Fth1, Glul, Syvn1, Uba2, Tmem252, Psmd11, Atp5f1c, Dcxr, Ybx1, Fat1, Epb41l5,
Eif5, Ciao2b, Atp1b1, Fkbp5, LOC690109, Lman1, Ddx6, Mrps25, Tubb4b, Rps8, Dao, Mrps23, Nlgn2, Ptpn11, Tmem134, Il33, Cth, Mdh2, Eci3, Pacc1, Aadat, Ammecr1l, Fhl1, Pbld1, Vmp1,
Per1, Sdhd, Bkgd, Ephx1, Ddc, Dnpep, Fbxo9, Chchd3, Acp5, Med1, Ndufb8, Rbbp7, Slc4a4, Dstn, Fmo3, Hibadh, Txnip, Slc25a3, Nfe2l2, Ivns1abp, RGD1561181, Atp5mc1, Nsmaf, Plpbp, Mrps35,
Mgp, Ccng1, Tmem183a, Stmp1, Msl2, Slc30a9, Spsb1, C17h6orf62-ps1, Tmlhe, Anapc11, Herpud1, Cmbl, Rnf19a, Use1, Sumo3, Son, Hadh, Apoo, Atp2b1, Ndfip1, Bzw1, Tagln2, Thada, Smtnl2, Usp2,
Papss1, Ndufs7, Mgmt, Snx2, Chpt1, Gdf15, Mrps33, Slc25a10, Nr1h4, Pck1, Hdac6, Hnrnpk, Pnpla2, Slc7a12, Msrb1, Tomm22, Serp1, Cdc50a, Plau, Rin2, Ssr2, Psmd2, Dst, Cdkn1a, Lypla1,
Hnrnpa1, Nit2, Tsc22d3, Klk1b3, Zc3h15-ps3, Lamtor2, Atp5f1a, Spp1, Rraga, Ube2b, Ppp1r1a, Psat1, Fbxw5, Actr10, Hpgd, Ankrd13c, Dnajc8, Ankmy2, Fh, Fcf1, Pkp4, Pyroxd2, Cltc, Gclm, Cdk11bl1,
Stmn1, Mrpl52, Cpd, Pcbp1, Sdcbp, Dync1i2, Sdhb, Sert1, Zfp354a, Cpq, Sypl1, Ctsl, Popdc2, Sf3b2, Rrp1, Gspt1, Rida, Afg3l2, Lrpprc, Atp5mc3, Mrps5, Cul3, Stard7, Spp2, Btbd1,
Hnrnpm, Snx5, Chmp5, Adora3, Nme2, Akr1b15, Sulf2, Cisd1, Hmgn1, Nup93, Lyplal1, Ndel1, Rexo2, Gpx2, Mrps18b, Minpp1, Egf, Swi5, Crym, Tspan3, Emc10, Nt5e, Ptcd3, Map3k12, Acadm,
Stat3, Sephs2, Bckdhb, Rfk, St3gal6, Selenop, Rpl32, Ca2, Ca3, Mccc1, Tsen34, Cox5a, Tob2, Hmgb1, Rere, Rpl6, Tmem222, Abcc4, Hspa8, Sostdc1, Cpt1a, Ppp2ca, Ifrd1, Etnk1, Col4a1,
Bex3, HIAT1, Etf1

Down-regulated or lower (297):
Pnp Ctdsp1 C13h1orf116 Gpx3 Bsg Csrp1 Cotl1 Cd74 Ier2 Rpl29 Nr0b2 Canx Pgk1 S100a16 Wbp2 Cuta Ywhag Tardbp Klc1 Eif4a1 Vps25 Smpd1 Acaa1b Espn Txn1
Copg1 Haao Parp16 Rps15 G6pc1 Fxyd2 Slc31a2 Scrn2 Cyp2e1 Csde1 Kctd6 Osgin1 Rack1 Acsl3 Ezr As3mt Gsta2 Sc5d Tmed7 Junb Pklr Pmvk Pfdn5 Nudt16l1 Aspa
Map4k3 Lcp1 Mif Bri3 Cyb5a Hpn Cstb Msmo1 Anpep Slpi Hand1 Bckdk Apcs Calm3 Ndufb10 LOC100910973 Guk1 Gnb1 Fmo1 Tpcn1 Dcn Trim35 Slc3a1 Odc1 Pdcd6ip
Rpl39 Anp32a Krt7 Scoc Cdipt Echs1 Tfrc Tln1 Pttg1ip Furin Gpc1 Kank1 Acox1 Nit1 Ndrg1 Htra1 Tmem256 Tyrobp RT1-Da Cpne3 Cnpy3 Pnrc2 Gatm Apoe Myh9
Lyz2 Psmc2 Rhoa Pah Pllp Slco1a1 Cnot8 Arf4 Ndufa10l1 Skap2 Comt Fn3k Arf5 Gdi2 Fbln5 Cept1 Bmal1 Agxt2 Slc22a2 Cox19 Ggh Hprt1 Tmed10 Manf Crtap
Pitpnb Pnrc1 Eps8l2 Slc45a3 Rab11a Tst Tmem14c Gabarap Vim Fads1 Slc66a2 H1f0 Gal Fbp1 Sdf2l1 Sar1b Psmb3 Adi1 Ip6k1 Rarres2 Slc22a1 Lamtor1 Sod1 Anxa5 Rbis
Slc17a5 Hmga2 Rps6 Ivd Cela1 Sparc Cndp1 Ctsc RGD1565157 Mkln1 Dhrs1 C5h1orf210 Copz1 Kdelr1 Vkorc1 Igsf11 Atp5mc2 Mrpl9 Tcp1 Prp2 Eif3h Wfdc2 Slc22a12 Prss8 Folr1
Pdcd6 Slc25a30 Ybx3 Ctbp1 Flna Mrpl16 Dynll1 Inmt Grpel1 Klf6 Macrod1 Alas2 Arhgdib Dio1 Igfbp5 Cx3cl1 Slc27a2 Pgam1 Tff3 Btg2 Adamts1 Eif2s1 LOC103690178 Glmp Pfdn1
Npc2 Washc3 Zeb1 Kiaa1191 Khk Tmcc2 Rpsa Acads Col18a1 Rpl10a Shmt2 Akr1b1 Gclc Plac8 Camk2n1 Gc Itm2c Cops9 Nherf1 Bola1 Rpl10 Hspa5 Rbp1 Mbd3 Iah1
Gprc5c Fahd1 Abhd14b Gsta3 Glyatl2 Lamp1 Atrnl1 Nudt4 Lgals3bp Cox7a2l Prph Rps3a Tmem176a Rpl12 Tpm2 Psph Pecr Cltrn Erp29 Tagln Tmem223 Ibsp Zfp36l1 G0s2 Mapk6
Ezh1 Atf3 Atp5pb Slc6a18 Slc22a18 Rreb1 Fos Cbx6 LOC302085 Irf1 Tmem50b Ccdc126 Eps8 Enpep Sft2d2 Nedd8 Psma5 Rpl23 Lrp2 Galnt11 Id3 LOC685548 S100a4 Copb2 Dusp7
Cib1 Cxcl10 LOC100125365 Grn Urod Fhl2 Igfbp2 Ostf1 Slc19a1 Smad5 Igfbp3 Lamp2 Calb1 Degs1 Rps20 Defb1 Cxxc5 Ahcy Hspe1 Ccl6 Tbca Tgm2
